Organism: Homo sapiens
Source: Harmonizome dataset Carcinogenome Chemical Perturbation Carcinogenicity Signatures
Set type: small molecule perturbation
Association: gene-small molecule perturbation associations by differential expression of gene following small molecule perturbation
Measurement: gene expression by L1000 assay

Increased expression (67):
- GATA3 (GATA binding protein 3)
- GPER1 (G protein-coupled estrogen receptor 1)
- INPP4B (inositol polyphosphate-4-phosphatase type II B)
- TBPL1 (TATA-box binding protein like 1)
- E2F2 (E2F transcription factor 2)
- MINDY1 (MINDY lysine 48 deubiquitinase 1)
- CCL2 (C-C motif chemokine ligand 2)
- PPP1R13B (protein phosphatase 1 regulatory subunit 13B)
- CIAO3 (cytosolic iron-sulfur assembly component 3)
- ABCC5 (ATP binding cassette subfamily C member 5)
- STIMATE (STIM activating enhancer)
- KCNK1 (potassium two pore domain channel subfamily K member 1)
- TIAM1 (TIAM Rac1 associated GEF 1)
- EPN2 (epsin 2)
- CNPY3 (canopy FGF signaling regulator 3)
- NUDT9 (nudix hydrolase 9)
- MAP7 (microtubule associated protein 7)
- CYCS (cytochrome c, somatic)
- GLRX (glutaredoxin)
- CDC25B (cell division cycle 25B)
- FCHO1 (FCH and mu domain containing endocytic adaptor 1)
- NOL3 (nucleolar protein 3)
- PPIE (peptidylprolyl isomerase E)
- TSKU (tsukushi, small leucine rich proteoglycan)
- CDK5R2 (cyclin dependent kinase 5 regulatory subunit 2)
- ZFYVE21 (zinc finger FYVE-type containing 21)
- IL4 (interleukin 4)
- P2RX3 (purinergic receptor P2X 3)
- PGR (progesterone receptor)
- TMX2 (thioredoxin related transmembrane protein 2)
- TEX10 (testis expressed 10)
- NOSIP (nitric oxide synthase interacting protein)
- PSMB8 (proteasome 20S subunit beta 8)
- DYRK3 (dual specificity tyrosine phosphorylation regulated kinase 3)
- INPP1 (inositol polyphosphate-1-phosphatase)
- GPR22 (G protein-coupled receptor 22)
- CIDEB (cell death inducing DFFA like effector b)
- TPPP3 (tubulin polymerization promoting protein family member 3)
- LMX1B (LIM homeobox transcription factor 1 beta)
- NTNG2 (netrin G2)
- TRPC6 (transient receptor potential cation channel subfamily C member 6)
- CHN1 (chimerin 1)
- OPN1SW (opsin 1, short wave sensitive)
- ENTPD3 (ectonucleoside triphosphate diphosphohydrolase 3)
- GRM3 (glutamate metabotropic receptor 3)
- VGLL4 (vestigial like family member 4)
- ZNF682 (zinc finger protein 682)
- CCP110 (centriolar coiled-coil protein 110)
- SHH (sonic hedgehog signaling molecule)
- CGRRF1 (cell growth regulator with ring finger domain 1)
- JPT2 (Jupiter microtubule associated homolog 2)
- PLA2G1B (phospholipase A2 group IB)
- OR10C1 (olfactory receptor family 10 subfamily C member 1)
- RPL39L (ribosomal protein L39 like)
- FAM163A (family with sequence similarity 163 member A)
- RPS6KA1 (ribosomal protein S6 kinase A1)
- SCN11A (sodium voltage-gated channel alpha subunit 11)
- SLC6A2 (solute carrier family 6 member 2)
- SNTG2 (syntrophin gamma 2)
- RAB3D (RAB3D, member RAS oncogene family)
- FZD8 (frizzled class receptor 8)
- LPAR1 (lysophosphatidic acid receptor 1)
- PEAK1 (pseudopodium enriched atypical kinase 1)
- GOLGA7 (golgin A7)
- GLP2R (glucagon like peptide 2 receptor)
- SPRYD7 (SPRY domain containing 7)
- FAH (fumarylacetoacetate hydrolase)

Decreased expression (38):
ST6GALNAC2, DHRS7, KDM3A, HSD17B11, CD320, SLC7A5, TARBP1, CAB39, TRAP1, MYL9, RGS2, ZMIZ1, ERBB2, ARID5B, PCNA, GRWD1, SYNGR3, MAP4K4, FHL2, PPP2R5E, SPAG4, VPS33A, BZW2, RFC2, HMGCS1,
CD58, LBR, TMEM184B, SUPT5H, NR2F1, NGRN, PIM2, TCEAL4, CIRBP, PAF1, PRKX, PLVAP, NLRP4

Set: CRCGN011_HEPG2_24H:D02
n-phenyl-p-phenylenediamine.hcl 19.8 um perturbation at 24 h in HEPG2 (Carcinogenome)
